LJP006 HT29 24H-MK-2206-10
Homo sapiens, Enrichr library LINCS L1000 Chem Pert

Set type: genes differentially expressed after treatment with a drug or compound
Resource: https://clue.io/

Up-regulated or higher (125):
ABCC3 ACKR3 AMIGO2 ANXA10 ANXA3 ARHGEF2 ASAP2 ATP9A BACE2 BTG1 CAPG CAV2 CCDC92 CCNG2 CD44 CD55 CDC42BPA CDKN1A CST1 CST3 CTSH DAB2 DNAJB2 DOCK9 DRAM1
DUSP10 DUSP6 DYNC1H1 DYNLT3 EPAS1 EPS8 ERBB2 ERBB3 EZR FADS1 GABRE GDF15 GLRX GNB5 GOLGA8H GPX2 GSN HERPUD1 HLA-E HMGCS1 HPGD IDS IER3 IFI27 IFI6
INSIG1 ISG20 ITGAV ITPR3 JAG1 JUND KCNK1 KLF5 KLF6 LDLR LGALS1 LGALS8 LIMCH1 LRP10 LTBR MAFF MAPKAPK2 MBNL2 MET MGLL MGST3 MKNK2 MSX1 MTCL1 MUC13
MVP MYO6 NPC2 NQO1 NUPR1 OPTN ORAI3 PALLD PDGFA PHYH PLAAT3 PLPP1 PLPP2 PROM1 PRSS23 PRSS8 RABAC1 RALGDS RAP1GAP RAP2A RELB RPS4Y1 S100A11 S100P SAT1
SCD SCYL3 SDC4 SEL1L3 SFXN3 SH3BP4 SLC7A11 SOX9 SQSTM1 STAB1 STXBP1 TANK TCN1 TFF3 TIMP1 TMC5 TMEM45A TNFSF10 TPP1 TSPAN8 UGDH VDAC1 VEGFA VNN1 WIPI1

Down-regulated or lower (115):
ALDH1A2 ATAD2 AURKA BIRC5 BUB1 C1QBP C3 CA2 CCNA2 CCNB2 CCND2 CDC20 CDC25A CDC42 CDC6 CDK1 CDKN3 CENPA CENPU CEP15 CHEK2 CILP COL1A2 COL3A1 CPE
CXCL12 DEPTOR DLGAP5 DNAJC12 DNAJC9 DNTT DSCC1 DTL EFEMP1 ENOSF1 FAH FEN1 GAL GINS1 GINS2 HLTF HMGB2 HPRT1 IGL ISOC1 KIF15 KIF20A KIF4A LEF1 LMNB1
LOXL1 MAD2L1 MAL MCM3 MCM4 MCM5 MCM6 MELK MRPL39 MSH2 MYCBP MYH10 NCAPD3 NCAPH NDC80 NME1 NUP210 ODC1 PAICS PBK PDGFRA PELI1 PNMA8A POLD2 POLE2
POSTN PRC1 PRDX2 PRIM1 PRKAR2B PRPF4 PXMP2 RFC3 RFC5 RGS2 RGS4 RRM2 S100A8 SCG5 SESN1 SFRP1 SLC2A5 SPON1 SRM SUV39H1 SYNGR1 TACC3 TFAM TFPI2 TMEM158
TMPO TMT1A TNC TOP2A TRIP13 TUBG1 TYMS UBE2C USP1 VCAN VRK1 XIST XPO7 YKT6 ZWINT
